Organism: Homo sapiens
Source: Enrichr library LINCS L1000 Chem Pert
Set type: genes differentially expressed after treatment with a drug or compound
Resource: https://clue.io/

Up-regulated or higher (29):
ESR1 PTK2B PCBD1 ST3GAL6 SYNGR3 AMACR WASHC3 ITGB3 CLN3 NR2F6 CYP1A2 EP300 HSPH1 RECK FN1 CASKIN2 ERG FRZB NPBWR2 MELK EPS8 DICER1 CACNB2 KCNQ3 PMPCA
PMP22 INVS NREP NUS1P3

Down-regulated or lower (24):
- LPGAT1 (lysophosphatidylglycerol acyltransferase 1)
- CTRB2 (chymotrypsinogen B2)
- RRN3 (RNA polymerase I transcription factor RRN3)
- CLOCK (clock circadian regulator)
- LONRF3 (LON peptidase N-terminal domain and ring finger 3)
- FBXO11 (F-box protein 11)
- CALM1 (calmodulin 1)
- NTRK2 (neurotrophic receptor tyrosine kinase 2)
- PMS2P3 (PMS1 homolog 2, mismatch repair system component pseudogene 3)
- CCL5 (C-C motif chemokine ligand 5)
- LPCAT4 (lysophosphatidylcholine acyltransferase 4)
- FNDC4 (fibronectin type III domain containing 4)
- NMT1 (N-myristoyltransferase 1)
- CD3E (CD3 epsilon subunit of T-cell receptor complex)
- CWC25 (CWC25 spliceosome associated protein)
- CMPK1 (cytidine/uridine monophosphate kinase 1)
- CEP72 (centrosomal protein 72)
- PPIL2 (peptidylprolyl isomerase like 2)
- ISG20L2 (interferon stimulated exonuclease gene 20 like 2)
- ANK2 (ankyrin 2)
- ASIC2 (acid sensing ion channel subunit 2)
- AURKA (aurora kinase A)
- EHMT1 (euchromatic histone lysine methyltransferase 1)
- ALDH1A2 (aldehyde dehydrogenase 1 family member A2)

Set: CPC009 A375 6H-BRD-K20914082-10.0
